# Down-regulated Genes In Pons Of YAC15Q Tg(hATXN3) Mice GSE117605

Organism: Mus musculus
Source: Enrichr library HDSigDB Mouse 2021
Set type: gene signatures collected for Huntington's disease research
Resource: https://www.hdinhd.org/

Genes (1176):
Slurp1, Card11, Sox18, Ddi1, Hlx, Zfhx3, Acta2, Golgb1, Zcrb1, Cacna1f, Fa2h, Brwd3, Aig1, Cbr1, Gpr4, Eif5b, Klf2, Znrf3, Nrg3, Ift70a2, Trim40, Hif1a, Cd248, Fxyd2, Triobp,
Ndufs7, Ctxn3, S100a11, Sdf2l1, Rp9, Pp2d1, Tpgs1, Gchfr, Apoo, Paip2, Gsdma2, Mamld1, Agbl1, Pdia4, Letm2, Ptprd, Adgrl4, Mgmt, Cabyr, Epha6, Rnf180, Pclaf, Rab5if, Slitrk3, Nt5dc2,
Mki67, Oprm1, Rtraf, Dctpp1, Arl8b, Zfand6, Gstp1, Pcbd2, Prickle4, Sema6a, Dynll1, Idi2l, Pcdhb22, Tns2, Srgn, Rpl36, Il2, Neurod1, Trnp1, Mmrn1, Arg2, Lsm7, Cryab, Xpa, Sh2d3c,
Alg11, Zdhhc21, Zgrf1, Rab4a, Sec11c, Cdh12, C2cd4d, Map1b, Lamtor3, Pou4f1, Ckap2l, Wfikkn1, Ephx4, Alkbh6, Csnk2b, Fam193a, Imp3, Cep76, Lrrc19, Apoc1, Coro6, Cep112, Pbdc1, Helz, Gtf3a,
Mrpl30, Lrrc39, H2ac19, Ccdc15, Nexn, Slc29a3, Fgf10, Ncoa6, S100a8, Dmrt3, Pcp2, Ift25, Cpa6, Sh3bgrl3, Rps5, Rpp21, Olfml2a, Cdk2ap2, Upf3b, Pcdha6, Ep300, Arhgap6, Krt28, Mtx1, Sack1d,
Rps20, Acot13, Timm8b, Dlx6, Txlng, Gng3, Lysmd2, Ajap1, Npas3, Zfp36l2, H2ac20, Tent2, Coch, Sgcd, Fbrs, Mall, Sp2, Nefh, Dkk1, Proser1, Tmem158, Rbis, Zfhx4, Smtn, Dcdc2c,
Gatad2b, Trmt112, Naalad2, Dexi, Cryaa, Sult1a1, Cntn6, Bola3, Selenof, Ankef1, Shisal2b, Rfx7, Arid1a, Gigyf2, Nt5c, Pop7, Dhrs3, Sdcbp2, Cfap126, Rims2, Pcgf6, Rnf111, Kmt2e, Igfbp7, Atf2,
Cebpd, Abra, Spaca6, Muc6, Creg1, Tacr1, Tenm4, Tanc2, Nrxn3, Ndst2, Ly6g6e, Fmc1, Hcfc1r1, Cyp24a1, Pdgfa, Tmem150b, Cxcr2, Cltc, Hus1b, Pik3r5, Far2, Gal, Ntsr1, Hykk, Ift20,
Nab1, Hoxb7, Mamdc4, Cramp1, Megf11, Sap25, Gins2, Sf3b5, Tfap2a, Ramp2, Atn1, Tas1r3, Nbeal1, Timm10, Mfsd2a, G6pc3, Whamm, R3hdm2, H2bc14, Rad52, Aanat, Optc, Camk2n2, Rplp2-ps1, Ndufc1,
Rgs1, Csf3r, Smc3, Ankrd12, Ino80d, Zdbf2, Pde6g, Nfix, Asic3, Ypel3, Emcn, Pcdhb7, Mrps24, Exph5, Cdkal1, Dnah11, Gjb2, Ush1g, Maml2, Plec, Grik2, Pcdh11x, Aff2, Mast4, Cbfa2t3,
Pde6h, Neurod2, Gp1bb, Ranbp9, Marchf11, Trex1, Tagln2, Mrpl53, Tmem258, Htr2b, Bcl2l15, Gpr87, Bhlha15, Cfap46, Atp11c, Vstm4, Rwdd1, Nxt1, Ankib1, Ppfia2, Calb1, Onecut2, Ccdc169, Hint1, Rpl4,
Setd2, Elk4, Nfia, Lrrc8c, mt-Nd2, Uqcrq, Rif1, Slc38a6, Zbtb20, Ush2a, Lrrc75a, Phykpl, Dap, Abi3bp, Fbxl22, Ankrd17, Npy5r, Calca, Erc1, Cat, Prxl2a, Dpcd, Cfap47, Ndufaf4, Psma2,
Hsd17b2, Krtcap2, Pno1, Rps19bp1, Gdf10, Cbln3, Plin4, Cd180, Ntm, Dtnb, Qser1, Mylk4, Fam178b, Hsd11b2, Akirin2, Fam20a, Lrrc17, Penk, Chic1, Dmxl2, Trpm6, Crip3, Neto2, Gas2l3, Klf5,
Hcn1, Sfr1, Dhtkd1, Baz2b, Lrrc36, Ccdc182, Hp, Rpl21, Slc5a12, Trmt1l, Gabrd, Klhl10, Cd79a, Gjb6, Glrx5, Iqck, Camk4, Evi2, Zmiz1, Lyrm1, Hacd1, Bmpr2, Tm6sf2, Lama4, Gde1,
Lst1, Pde8a, Arglu1, Fhl2, Tgfa, Chchd10, Pmp22, Tg, Gin1, Capzb, Vegfb, Polr2i, Mageb16, Tmem150a, Itm2b, Cnot3, Pdap1, Cck, Vsig8, Cd74, Onecut3, Bsn, Foxf2, Ppp1r17, Palmd,
Fign, Ptpn22, Osmr, Cenpf, Sass6, Pxk, Il18bp, Scamp3, Ano3, Ppdpf, Prdm9, Gabrr2, Pms1, Grpr, Ndufaf6, Plekha5, Nufip2, Hrct1, Herpud2, Cfp, Cisd3, Wdr44, Eef1akmt1, Caps2, Fxyd7,
Rarres2, Cdh15, Cybb, Stk32a, Ifitm10, Klf3, Creld2, Pnpla2, Rev1, Duoxa1, Psmg2, Exoc4, Rinl, Jmjd1c, Rpl17, Rprd2, Dpagt1, Tra2a, Gstm2, Tmem160, Cd72, Grk1, Plagl1, Glis3, Ccnb1,
Ptchd1, Rpl18a, Bambi, Hspb1, Sbk3, Pdcd5, Fas, Nabp2, Mettl27, Dzip1, Sfrp5, Pcsk1n, Phf14, Dst, Lamp2, Ppp3r2, Ncor1, Ccdc146, Mmaa, Uxt, Srgap1, Ezhip, Fn1, Kansl1l, Brca2,
Ppargc1b, Cdr1, Cldn4, Pf4, Cfap69, Hnf1b, Ube2e1, Rps27l, Chd7, Proser3, Uba52, Grin2a, Igsf9b, Rorb, Prdm5, Xkrx, Wdcp, Epas1, Thap7, Grp, Tmem35b, Tnfsf13, Ubc, Znhit1, Edf1,
Mest, Syn3, Cacng3, Saxo4, Myl9, Shc3, Ndst4, Adamts6, Tzmp1, Insl5, Usp2, Ovol1, Med29, H2bc21, Angptl3, Scand1, Gadd45gip1, R3hdm1, Alas2, Onecut1, Slc13a1, Ccdc3, Coq4, Bex1, Barhl2,
Fzd3, Xkr6, Ndst3, Vmac, mt-Atp8, Sorbs2, Commd4, Lrtm1, Csmd3, Erbin, Gng5, Fam50a, Tbck, Sec24a, Foxd1, Runx1t1, Trpv3, Ppp1r1a, Rpl14, mt-Nd4l, Aoc3, Pyy, Ndufaf3, Kmt2c, Rack1,
Lamtor5, Bptf, Ppic, Baz1a, Ifitm1, Qrich1, Ccdc28b, Med21, Xkr4, Cript, Mybpc1, Mrtfb, Hes3, Cenpu, Shank2, Fat3, Dcc, Zfp14, Dusp10, Usp50, Hivep3, Prrc2c, Slc22a8, Ndnf, Il36g,
Ercc1, Septin1, Ccnk, Foxj3, Svep1, Pclo, Irf6, Dok2, Cryba2, Mta1, Papolb, Fyb2, Malsu1, Rbm38, Gpr88, Cst3, Prr15l, Slain1, Tcf7, Snap91, Eif4ebp1, Asap2, Rpl28, Sec24b, Lcmt2,
Lsm1, C5ar1, Bicra, Prpf40a, Rara, Ankrd34b, Ep400, Gucy1a2, Rapsn, Raph1, Npy, Foxc1, Lnpep, Myh7, Slc35a1, Comtd1, Slc26a1, Slc26a3, Htr2a, Ndufb7, Pabpc5, Uqcrb, Card19, Rasgef1b, Btbd16,
Myh11, Ankrd34c, Pcm1, Ltbp2, Tmem108, Cep350, Rpgrip1, Wbp1, Pde3a, Rtca, Rpl35rt, B9d2, Cldn8, Ttn, Rrbp1, Rpp40, Atad2b, Taok1, Lin7a, Nasp, Btla, Tsr3, Csmd1, Clock, Ssc5d,
Gprin3, Cox5b, Stard6, Atg12, Cenpx, Alg3, Tpm2, Lpp, Ptrhd1, Plekhn1, C8g, Cep85l, Echdc2, Kif24, Zfp37, Snai2, Cep295nl, Hspb7, Basp1, Spata33, Leo1, Ccl11, Tyms, Trpc6, Kcnh5,
Prkdc, Nfkbib, Cd33, Arhgef33, Ccdc66, Atat1, Dynlrb1, Diaph3, Pcbp3, Syne1, Tlcd3a, Rpl13, Dgkh, Dalrd3, Gpr15, Cemip, Ogn, Shank1, Cmya5, Ptges3, Ctnna3, Hgs, Ncam1, Gpx6, Dlx3,
Sh3rf3, Elob, Mustn1, Mybpc3, Rad9b, Rgcc, Igflr1, Mgp, Kat2b, Purg, Cdkl5, Snrpg, Olig2, Tma7, Cep290, Rere, Olfm1, Nlgn1, Arid5b, Kcnh7, Dmd, Sag, Lrrc7, Vps37a, Sned1,
Gnat1, Cystm1, Syt10, Trir, Smarca1, Rab5a, Idh3g, Gpr82, Ccer2, Nav2, Pax8, Arfgef3, Psmg4, Fer, Ceacam2, Fgd4, Rtl8a, Idua, Arpp21, Abhd14a, Klk8, Fbrsl1, Cenpv, Mucl3, Cox7b,
mt-Nd6, Ndufv3, Cep162, Lsm2, Scg5, Kcna2, Ubald1, Fam89b, Akap9, Ccdc59, Bgn, Smap1, Kcnip3, Pilrb2, Pou5f1, Zbtb6, Tbc1d19, Zic5, Gabrg3, Gabbr2, Parp2, Mmp12, Pom121, Pdzd9, Cox20,
Gpr139, Prr36, Npas2, Gfy, Spata7, Tasl, Gypa, Rnase1, Orc6, Tm4sf20, Selp, Mrps2, Cbll1, Wfdc1, Mrps6, Cibar2, Spata9, Psmc4, Rasl10a, Gpr183, Lxn, Mical2, Ylpm1, Phactr4, Ccnd3,
Selplg, Ndufb8, Nxpe2, Swt1, Mcmbp, Cdk6, Pcdhb17, Ift43, Bloc1s4, Nrg1, Slc8a1, Exoc6, Apc, Hydin, Cdca4, Ly6g6d, Creb5, Tfg, Otos, Aqp6, Syne2, Hypk, Fxyd5, Tekt4, Ppbp,
Hpcal1, Tmsb10, Eva1b, Fam227b, Gcnt7, Derl3, Lrrc18, Smpx, Elof1, Ltbp1, Nrn1l, Vax2, Stac3, Reep6, Phf6, Gnas, Pitpnb, Gabrb1, Alms1, Plcb1, Morn5, Glcci1, Nmrk1, Mrpl34, Cd300lf,
F2rl2, Ascc3, Rpusd1, Lrriq1, Pacc1, Opn4, Ormdl2, Mettl23, Ybx3, Anxa3, Gfra2, Ndufa12, Bmp7, Cmtm7, Tmed3, Rpl31, Pglyrp1, Tmem60, Stap2, Zmat1, Mettl21c, Ppa2, B3gnt5, Atxn2, Asxl3,
Dcakd, Gabra6, Gamt, Inka1, Fbxo4, Rpl37rt, Zfr, Eif3k, Med26, Spag17, Nop10, Epb41l5, Upf2, Usf3, Dpysl2, Zfp2, Ankrd29, Fis1, Pik3c2a, Ktn1, Runx2, Grn, Gli2, Ankdd1b, Ash1l,
Sycp2, Lcp2, Cox6c, Fcer1g, Fstl4, Rpl27a, Cnot4, Bmi1, Entr1, Cd68, Vip, Nedd8, Wipf3, Cdk12, Polr2c, Fdx2, Bri3, Arhgap21, Ntsr2, Hdac9, Lbhd1, P4ha3, Apex2, Nefm, Aste1,
Gpr151, Crat, Chn2, Ttc9b, Efcab5, Golm2, Corin, Vps25, Pde5a, Tet2, Epsti1, Carmil1, Ncf1, Pabpc1l, Chrnb1, Rpl19, Sst, Cisd1, Ncor2, Mthfs, Bloc1s1, Yif1b, Satb2, Csnk2a2ip, Khdrbs3,
Wdr89, Fau, Arhgef18, Klf12, Gpr75, Pcdhga7, Ethe1, Naa38, Rgs19, Polr2a, Hsd3b9, Taf9, Zdhhc14, Nsmce4a, Dgka, Stx19, Fat2, Ier5l, Cox8a, Strn3, Nr4a2, Cmtm5, Vezf1, Nrxn1, Gal3st1,
Ralgapa1, Mfap3, Kcnn2, Cald1, Igf2bp3, Cartpt, Catsperz, mt-Co2, Antkmt, Crtam, Cfap300, Dcxr, Cops9, Coro1b, Iqcj, Neb, Cfap45, Uimc1, Creb3l1, Lrba, Cox7a2, Il16, Pfdn5, Cuzd1, Gpr171,
Rpl10a, Rad50, Gcm1, Ptchd4, Tmprss15, Ccser1, Vps13b, Npat, Dcst1, Th, Cep20, Fat4, Tomm6, Spdya, Pds5a, Rras, Mpp4, Rtn4r, Rpl38, Nfat5, Spa17, Gng13, Nrk, mt-Nd5, Stag1,
Plpp3, Mark2, Zc3h6, Zfp957, Pogz, Akap5, Bnc2, Gpc6, Ebf1, Pcdhgb1, Smad4, Ndufaf2, Scaper, Il20rb, Thoc7, Efna2, Mog, Leng9, Chga, Zfand5, Ndufs8, Adnp, Gas1, Scml2, Mrpl54,
Cox6a1, Bmyc, Zscan2, Mdga2, mt-Cytb, Cnpy1, Pcgf1, Ddt, Wasl, Nf1, Spef2, Mbd5, Agpat2, Vcan, Diablo, Gps2, Hecw1, Polq, Suds3, Gnaz, Morn2, Gnai2, Lca5l, Kcnj16, Prelid1,
Bmp2k, Sap130, Rbm33, Clec2l, Hs3st3a1, Ppil6, Ccdc183, Nup98, Elavl4, Hipk2, Cnksr2, Crebbp, Gli3, Arid2, Omd, Gpx3, Fam186a, Fam221b, Fli1, Sntg1, Caap1, Slc35b1, Axin2, Gfra4, Pou3f2,
Itgbl1, Zkscan1, Tmem82, Zdhhc22, Pou6f2, Mcts2, Stk3, Mpc2, Pibf1, Erfe, Ciao2b, Slc35g2, Mfap4, Grin2b, Iscu, Nup214, Fth1, Rpl27, Snapc3, Il12a, Tm2d1, Snx3, Nipbl, Rpl32, Endog,
Ss18l2, Selenom, Prdm8, Appl2, Dcdc2b, Lrch3, Crls1, Tox2, Mrps15, Ifitm2, Rev3l, Acd, Fam107a, Scmh1, Dnajc24, Pou3f1, C1ql1, Rdh5, Pla2r1, Uqcr10, Hmx2, Ubn2, Mmp13, Ccdc18, Gpatch4,
Gab3, Kmt5a, Cox7c, Il18, Alkbh7, Nr2f1, Tex47, Tcp11l1, Cherp, Pde6a, Vkorc1, Il2rg, Sncg, Cntn5, Cavin4, Ccdc171, Ccdc74a, Serpina10, Ptgds, Mcc, Tspan18, Atad2, Zbed6, Mlip, Ptprq,
Aprt, Dnajc4, Hif3a, Mmachc, Ndufa6, Nfkbid, Hspb6, Dctd, Apoa1, Atg10, Rbm4, Hoxb6, Fut9, Filip1l, Apbb2, Syn1, Them4, Rtp3, Dpm3, Spta1, Kcng1, Ocstamp, Dnm2, Srm, Oscar,
Ndufab1

Study: GSE117605
